# BRD-K64800655_PHA-793887_A375_24_h_1.11_um

Organism: Homo sapiens
Source: Harmonizome dataset LINCS L1000 CMAP Signatures of Differentially Expressed Genes for Small Molecules
Set type: small molecule perturbation
Association: gene-small molecule associations by differential expression of gene following small molecule perturbation
Measurement: gene expression by L1000 assay

Increased expression (57):
- SOX9 (SRY-box transcription factor 9)
- HSPA4L (heat shock protein family A (Hsp70) member 4 like)
- PMAIP1 (phorbol-12-myristate-13-acetate-induced protein 1)
- CTSZ (cathepsin Z)
- DSP (desmoplakin)
- RAB29 (RAB29, member RAS oncogene family)
- GSTM3 (glutathione S-transferase mu 3)
- ZNF331 (zinc finger protein 331)
- H2BC12L (H2B clustered histone 12 like)
- TNFRSF10B (TNF receptor superfamily member 10b)
- MXRA7 (matrix remodeling associated 7)
- DAB2 (DAB adaptor protein 2)
- CTTN (cortactin)
- 1060P11.3
- PDZK1IP1 (PDZK1 interacting protein 1)
- HSPA1A (heat shock protein family A (Hsp70) member 1A)
- H2BC12 (H2B clustered histone 12)
- H2BC6 (H2B clustered histone 6)
- DUSP1 (dual specificity phosphatase 1)
- CDKN1A (cyclin dependent kinase inhibitor 1A)
- SESN1 (sestrin 1)
- GLIPR1 (GLI pathogenesis related 1)
- HSPH1 (heat shock protein family H (Hsp110) member 1)
- H2AC6 (H2A clustered histone 6)
- AKR1B10 (aldo-keto reductase family 1 member B10)
- FDXR (ferredoxin reductase)
- CD44 (CD44 molecule (IN blood group))
- TTC39A (tetratricopeptide repeat domain 39A)
- GADD45A (growth arrest and DNA damage inducible alpha)
- VEGFC (vascular endothelial growth factor C)
- KAZN (kazrin, periplakin interacting protein)
- DSTN (destrin, actin depolymerizing factor)
- SIRT3 (sirtuin 3)
- FAS (Fas cell surface death receptor)
- H2BC5 (H2B clustered histone 5)
- RSAD2 (radical S-adenosyl methionine domain containing 2)
- PGGHG (protein-glucosylgalactosylhydroxylysine glucosidase)
- MAOB (monoamine oxidase B)
- RAP1GAP (RAP1 GTPase activating protein)
- AREG (amphiregulin)
- BHLHE41 (basic helix-loop-helix family member e41)
- SAT1 (spermidine/spermine N1-acetyltransferase 1)
- BLCAP (BLCAP apoptosis inducing factor)
- FBXO2 (F-box protein 2)
- GDF15 (growth differentiation factor 15)
- LDOC1 (LDOC1 regulator of NFKB signaling)
- ASS1 (argininosuccinate synthase 1)
- GLS (glutaminase)
- JAG1 (jagged canonical Notch ligand 1)
- LRRN3 (leucine rich repeat neuronal 3)
- ATF3 (activating transcription factor 3)
- DDAH1 (dimethylarginine dimethylaminohydrolase 1)
- ISG20 (interferon stimulated exonuclease gene 20)
- FHL2 (four and a half LIM domains 2)
- ACTN1 (actinin alpha 1)
- SLC25A4 (solute carrier family 25 member 4)
- DHRS2 (dehydrogenase/reductase 2)

Decreased expression (62):
CFH, KIF18B, RPL36AL, CDKN3, CCL19, TOP2A, MARCKS, STMN1, SYNCRIP, BIRC5, ESR1, ERBB3, CDH19, PTTG1, LPL, LTF, HMGB1, KIF20A, PLK1, HMMR, BUB1, TCFL5, TFPI2, RARRES1, TPX2,
CD302, PAN2, CDC20, GINS2, NR2F2, POLE2, HOXB7, CHL1, SPC25, DMAC2L, GRB14, TMPO, NUSAP1, SLC26A2, DLGAP5, LUM, AURKA, PTPRZ1, DDIT4, ATP5MC2, OIP5, CDK14, ASPM, CDK1, TMEM47,
HMGB3, YKT6, CCNA2, NTS, HMGB2, SMC4, CEACAM5, RHOBTB3, TFF3, KIF4A, TCF3, NRN1
